Gene list: CPC001 VCAP 6H-brefeldin a-10.0
Species: Homo sapiens
Database: Enrichr library LINCS L1000 Chem Pert
Set type: genes differentially expressed after treatment with a drug or compound
Resource: https://clue.io/

Up-regulated or higher (109):
- ADAM10 (ADAM metallopeptidase domain 10)
- ADCY2 (adenylate cyclase 2)
- ADH5 (alcohol dehydrogenase 5 (class III), chi polypeptide)
- AKR1C2 (aldo-keto reductase family 1 member C2)
- ARID5A (AT-rich interaction domain 5A)
- ASRGL1 (asparaginase and isoaspartyl peptidase 1)
- ATP11B (ATPase phospholipid transporting 11B (putative))
- BUB1 (BUB1 mitotic checkpoint serine/threonine kinase)
- C2CD5 (C2 calcium dependent domain containing 5)
- C5 (complement C5)
- CALM1 (calmodulin 1)
- CCL25 (C-C motif chemokine ligand 25)
- CD40 (CD40 molecule)
- CFLAR (CASP8 and FADD like apoptosis regulator)
- CHRNA9 (cholinergic receptor nicotinic alpha 9 subunit)
- COCH (cochlin)
- COL8A2 (collagen type VIII alpha 2 chain)
- COPS7A (COP9 signalosome subunit 7A)
- CPED1 (cadherin like and PC-esterase domain containing 1)
- CYP2J2 (cytochrome P450 family 2 subfamily J member 2)
- DCAF10 (DDB1 and CUL4 associated factor 10)
- DNAH9 (dynein axonemal heavy chain 9)
- DNAJB1 (DnaJ heat shock protein family (Hsp40) member B1)
- DNMT3L (DNA methyltransferase 3 like)
- DTNA (dystrobrevin alpha)
- DYNC2LI1 (dynein cytoplasmic 2 light intermediate chain 1)
- EFNB1 (ephrin B1)
- ENTREP3 (endosomal transmembrane epsin interactor 3)
- EPN2 (epsin 2)
- ERC2 (ELKS/RAB6-interacting/CAST family member 2)
- EZH1 (enhancer of zeste 1 polycomb repressive complex 2 subunit)
- FAM234B (family with sequence similarity 234 member B)
- FBXL12 (F-box and leucine rich repeat protein 12)
- FBXO9 (F-box protein 9)
- FLAD1 (flavin adenine dinucleotide synthetase 1)
- FSCN1 (fascin actin-bundling protein 1)
- FZD1 (frizzled class receptor 1)
- GADD45A (growth arrest and DNA damage inducible alpha)
- GDI2 (GDP dissociation inhibitor 2)
- GRID2 (glutamate ionotropic receptor delta type subunit 2)
- GRIK1 (glutamate ionotropic receptor kainate type subunit 1)
- GUF1 (GTP binding elongation factor GUF1)
- HAVCR1 (hepatitis A virus cellular receptor 1)
- HBEGF (heparin binding EGF like growth factor)
- HEY1 (hes related family bHLH transcription factor with YRPW motif 1)
- HSD17B11 (hydroxysteroid 17-beta dehydrogenase 11)
- JUN (Jun proto-oncogene, AP-1 transcription factor subunit)
- KIF5C (kinesin family member 5C)
- KLHDC2 (kelch domain containing 2)
- KLHL21 (kelch like family member 21)
- LSM14A (LSM14A mRNA processing body assembly factor)
- MAP2K2 (mitogen-activated protein kinase kinase 2)
- MAP2K3 (mitogen-activated protein kinase kinase 3)
- MARS1 (methionyl-tRNA synthetase 1)
- MBNL1 (muscleblind like splicing regulator 1)
- MTMR7 (myotubularin related protein 7)
- NCR3 (natural cytotoxicity triggering receptor 3)
- NPM1 (nucleophosmin 1)
- NPRL3 (NPR3 like, GATOR1 complex subunit)
- NQO2 (N-ribosyldihydronicotinamide:quinone dehydrogenase 2)
- PDLIM1 (PDZ and LIM domain 1)
- PLCE1 (phospholipase C epsilon 1)
- PLP1 (proteolipid protein 1)
- PLS3 (plastin 3)
- PLSCR2 (phospholipid scramblase 2)
- PLSCR4 (phospholipid scramblase 4)
- PLXDC1 (plexin domain containing 1)
- PLXNA1 (plexin A1)
- PLXNB1 (plexin B1)
- PODXL (podocalyxin like)
- POLR2J (RNA polymerase II subunit J)
- POLR3F (RNA polymerase III subunit F)
- POP5 (POP5 ribonuclease P/MRP subunit)
- POU3F2 (POU class 3 homeobox 2)
- PPARG (peroxisome proliferator activated receptor gamma)
- PRKAG2 (protein kinase AMP-activated non-catalytic subunit gamma 2)
- PRR5 (proline rich 5)
- PRX (periaxin)
- RBM15B (RNA binding motif protein 15B)
- RFPL2 (ret finger protein like 2)
- RFX1 (regulatory factor X1)
- RIMS2 (regulating synaptic membrane exocytosis 2)
- RNASEH2A (ribonuclease H2 subunit A)
- RPL31 (ribosomal protein L31)
- RRP8 (ribosomal RNA processing 8)
- SIKE1 (suppressor of IKBKE 1)
- SLC22A1 (solute carrier family 22 member 1)
- SLC27A3 (solute carrier family 27 member 3)
- SLC30A10 (solute carrier family 30 member 10)
- SLC35E2A (solute carrier family 35 member E2A (pseudogene))
- SLC38A6 (solute carrier family 38 member 6)
- SLC38A7 (solute carrier family 38 member 7)
- SLC3A2 (solute carrier family 3 member 2)
- SNAPC3 (small nuclear RNA activating complex polypeptide 3)
- SNCA (synuclein alpha)
- SNHG20 (small nucleolar RNA host gene 20)
- SOD2 (superoxide dismutase 2)
- SOX11 (SRY-box transcription factor 11)
- SPINK2 (serine peptidase inhibitor Kazal type 2)
- SPPL2B (signal peptide peptidase like 2B)
- SQLE (squalene epoxidase)
- SRC (SRC proto-oncogene, non-receptor tyrosine kinase)
- SRGN (serglycin)
- SRPK3 (SRSF protein kinase 3)
- SSTR3 (somatostatin receptor 3)
- STX1A (syntaxin 1A)
- TIGAR (TP53 induced glycolysis regulatory phosphatase)
- TPM1 (tropomyosin 1)
- XBP1 (X-box binding protein 1)

Down-regulated or lower (40):
- ACOT7 (acyl-CoA thioesterase 7)
- ACOX1 (acyl-CoA oxidase 1)
- ACSBG1 (acyl-CoA synthetase bubblegum family member 1)
- ADAMTS9 (ADAM metallopeptidase with thrombospondin type 1 motif 9)
- ADGRE3 (adhesion G protein-coupled receptor E3)
- ADRB2 (adrenoceptor beta 2)
- APOD (apolipoprotein D)
- APOE (apolipoprotein E)
- ARHGAP25 (Rho GTPase activating protein 25)
- ARSD (arylsulfatase D)
- ASGR2 (asialoglycoprotein receptor 2)
- ASH1L (ASH1 like histone lysine methyltransferase)
- BACE2 (beta-secretase 2)
- BLCAP (BLCAP apoptosis inducing factor)
- BOLA1 (bolA family member 1)
- BRCA2 (BRCA2 DNA repair associated)
- CADM4 (cell adhesion molecule 4)
- CAPNS1 (calpain small subunit 1)
- CAPRIN1 (cell cycle associated protein 1)
- CASP2 (caspase 2)
- CASP3 (caspase 3)
- CCND3 (cyclin D3)
- CENPC (centromere protein C)
- CLDN18 (claudin 18)
- CNOT4 (CCR4-NOT transcription complex subunit 4)
- CNTLN (centlein)
- COL11A2 (collagen type XI alpha 2 chain)
- DNAJC1 (DnaJ heat shock protein family (Hsp40) member C1)
- DPT (dermatopontin)
- ESRRA (estrogen related receptor alpha)
- FBXO38 (F-box protein 38)
- FZD7 (frizzled class receptor 7)
- GJB5 (gap junction protein beta 5)
- HADHA (hydroxyacyl-CoA dehydrogenase trifunctional multienzyme complex subunit alpha)
- HLA-DMA (major histocompatibility complex, class II, DM alpha)
- LINC01565 (long independently transcribed non-coding RNA 1565)
- PUS7L (pseudouridine synthase 7 like)
- RAI14 (retinoic acid induced 14)
- RPAP1 (RNA polymerase II associated protein 1)
- ZNF586 (zinc finger protein 586)
